# CPC004 HCC515 6H-iopanoic acid-10.0

Organism: Homo sapiens
Source: Enrichr library LINCS L1000 Chem Pert
Set type: genes differentially expressed after treatment with a drug or compound
Resource: https://clue.io/

Up-regulated or higher (90):
ACO2 DKK3 ADRA2B DNAJB9 KIF1B CSF2RA HNF1A DNAH3 SLC14A2 GIT2 SMNDC1 CYTH1 PDE3B PHKB ACTL7A HS3ST3A1 ATP6V1C1 PRCP ARHGAP15 PRDM16 DPT HNRNPH2 EID1 PTH FAH
ADGRG1 WIPF2 LAP3 NIT1 ADA ESR1 ACAA2 NTRK2 TNK2 INVS CACNG5 C11orf71 ADH5 FBXO21 EHD2 TRIM13 APBA1 B4GALT7 TCF12 CACNG4 CAPZA2 ARID5B ERG RANBP3 DDX23
APOE IL16 PRDX1 IFT81 ABI2 LGI1 AMDHD2 FN1 ABCD3 ADRA1A CPSF7 FHL1 ATF4 ANXA7 APOBEC3B APOBEC3A CCNB2 CCDC59 RNF34 TIPARP COX5B REEP4 NPHP4 PCM1 GYPA
CTAG2 EIF3M BTF3P11 ASGR2 CYP1A2 AURKA ARFIP1 SMYD3 EPS15 FRZB COPZ2 GLP2R BTBD2 IGHM CORIN

Down-regulated or lower (86):
ABCA5 ACYP2 AGPAT1 AGPAT3 AGPAT4 AKR1B1 ALDH9A1 ALDOA AMACR ANXA11 AOX1 ARMC9 ARRB2 ASAH1 ATAD2 ATN1 ATP2C1 ATP6V1C1 ATXN7L1 AVL9 BCLAF1 BHLHE40 BTD BTN2A2 CA14
CALU CARMIL1 CAT CCHCR1 CCR2 CD24 CD55 CDC42 CDHR1 CDKN2A CHD5 CHD8 CHRNB3 CILP CLEC1B CLGN CLN8 CLOCK CPNE6 CYP2A7 DENND1C DMD DUOX2 F7 FDFT1
FZD2 GLRX GOLGA2 GRN HFE HOXA2 JPT2 KCNK5 LSM14A MARS1 MELK MLN MPC2 MSX1 NR3C1 NRCAM NSUN5P1 OGFRL1 OXA1L PEA15 PGGT1B PRPF18 PSPH RAC2 RFPL1S
SEC61A2 SH3BP5 SNHG20 SNTB2 SYK TCERG1 TFAP2A TLCD3A TLE6 TMEM97 XBP1
